TPD52L3
Homo sapiens, Harmonizome dataset LINCS L1000 CMAP CRISPR Knockout Consensus Signatures

tumor protein D52-like 3. This gene encodes a member of the tumor protein D52-like family of proteins. These proteins are characterized by an N-terminal coiled-coil motif that is used to form homo- and heteromeric complexes with other tumor protein D52-like proteins. The encoded protein may play a role in spermatogenesis. Alternative splicing results in multiple transcript variants. [provided by RefSeq, Oct 2009] (NCBI Entrez Gene Database, 89882)

Link: https://ncbi.nlm.nih.gov/gene/89882
Set type: gene perturbation
Association: gene-gene associations by differential expression of gene A following perturbation of gene B
Measurement: gene expression by L1000 assay

Increased expression (250):
CSTA, PCNA, RPS4Y1, SFRP1, CRISP3, SERPINB5, TCN1, S100A9, TRIM29, KDM5D, SLPI, MAP7, GABRP, EIF1AY, KRT13, SPRR1B, S100A8, SERPINB3, RARRES1, FGFR3, KRT23, S100A7, PERP, SPARC, KRT6B,
FABP4, CLU, KRT15, GRB7, KRT6A, GAS1, ZNF185, MEIS1, TYMS, SPRR1A, IMPA2, LTF, LCN2, CLCA2, CRIP1, S100P, CALML3, KRT5, PI3, SPRR3, GAPDH, CDK2AP1, GREM1, XPO7, DEFB1,
SERPINB4, ACTG2, SLC6A14, KRT17, PITX1, SCGB2A1, GMDS, ENPP2, RAB25, CRYBG1, CFH, RHCG, MUC5B, AHNAK2, TFAP2C, CXCL12, FMO2, DSG3, COL15A1, PSCA, FXYD3, KYNU, IL1RN, SERPINE2, CEACAM5,
KRT14, PMM2, RASSF2, ZNF750, LYPD3, ID1, IVNS1ABP, GLTP, GATM, NCK1, SNRPB, TNFAIP2, TMT1A, TMEM230, DDX3Y, CP, MUC16, MMP9, GPR87, TACSTD2, CBR3, NDRG2, PCOLCE2, ADAM28, ARG1,
CEACAM6, SIRPA, OLFM4, AKR1B10, KRT16, PPL, CCDC92, SPINK5, TUBA1A, RBBP4, PCLAF, RRS1, TRIM16, MPO, ADD3, MPZL2, BLTP2, EIF2S3, S100A12, CCL21, UBR7, CCL19, SELENOP, RIPK4, MCM2,
KLK10, SLC25A6, SPRR2B, MS4A3, INSM1, SRSF1, CYP4F3, ALDH3A1, NUSAP1, LTA4H, USP9Y, LY6D, CRCT1, ANPEP, NQO2, AGTR1, AKR1A1, EIF4B, SCNN1A, PDZK1IP1, ARHGEF40, TP63, CFD, KLK8, LGALS1,
GPX3, PIP, FMO1, DPYSL2, PKP1, PLAGL1, ANO1, TFF1, ACTA2, TNC, ANXA6, SLC27A2, DPT, KCTD12, LIG1, MAB21L2, PUF60, ITM2A, LOXL1, PDLIM2, EEF1D, BBOX1, PODXL, PAPSS1, RPS5,
CELSR1, COXFA4L2, CPOX, NHERF1, EHF, AGR2, ACTB, RRM2, SEPHS1, VNN1, PRC1, TCF4, MARCKS, COL6A2, NREP, FBLN5, LTBP2, AOC3, UPK1B, TNS1, PRNP, NUPR1, CSRP3, CAV2, COG5,
KLF5, KLK11, CD36, TMPRSS11D, PRSS12, ANP32E, SLCO4C1, TFDP1, UGT2B28, INAVA, PLCB4, CDKN2A, PROM1, RPIA, CALML5, MFAP4, HEBP2, TMEM45A, IGFBP5, PDGFRL, NT5DC2, DSC2, MYH11, PLEKHS1, PTHLH,
CD99, MTUS1, IFI16, SLCO3A1, PER2, TRAM1, CLINT1, S100A2, MREG, RPL13, PXDN, EHBP1, H1-10, H6PD, FBLN2, RGS5, CALD1, CAV1, APEX1, NOP53, SLURP1, KIF16B, NEBL, DERA, CARHSP1

Decreased expression (250):
TXNDC9, XIC, MBOAT7, TFPI2, COL11A1, MT1M, HSPA1A, ELOVL5, SLC38A1, PLIN2, RHOB, CTH, CCL4, POSTN, ASS1, ISG20, VEGFA, LEF1, RGS4, MT1E, GATA6, NVL, CTNNAL1, SERPINB8, CXCL14,
ANKRD10, EIF5B, SCUBE2, NRIP3, ABHD3, KRAS, GLS, CHAC1, NELL2, SLC7A8, CCN3, LYPD1, DUSP5, APOC1, MT1G, KDM6A, CD55, PHACTR1, DDAH1, EGR3, GPR17, ZNF22, SST, PTP4A1, HSPH1,
DUSP2, GAD1, FOSL2, SIRT3, FOXO1, KIF1A, LRP4, MARCHF6, ASNS, NDFIP1, RNPS1, SOCS2, ATP2B1, CHMP4A, GPRC5A, SLC1A1, SEMA4C, RAB20, GSTM3, NCAM1, KLF9, PLAAT1, PCDH17, PCP4, ISG15,
NKX2-1, INPP4B, DNAJB1, NAMPT, EIF1AX, GADD45B, SMAD3, CDKN1A, UPP1, DDIT3, LEPROT, IGFBP1, H2AC6, UBR4, THBS1, BST2, HSPA2, BCHE, HOXD1, IFIT2, NEFH, BRD4, ITGA3, DIPK1A, KRT20,
DYNC1I1, INHBA, EFNB2, RIPOR2, S100A10, GULP1, GPC4, TMED5, ADGRF5, CFI, NID2, FAM110B, PTPRG, ORC4, LIPT1, AMIGO2, SLC7A11, GLRX2, CD44, GDF15, EPHA4, PDCD10, GPR183, CD69, STK26,
GFAP, MT1F, EVI2A, KCNJ16, ZNF432, PLPPR1, CELF2, PGGHG, ZNF331, NAT1, LMAN2L, RRAGC, JMJD6, CYP1B1, GPATCH2, MRPL35, ATF3, CHST10, NRCAM, FNDC3A, TARP, MAOA, CD320, SLC26A3, SAMSN1,
HEPH, TM4SF1, TNNT1, GOLGA8A, VGLL4, PTPRE, IL1R2, NRXN2, ZIC1, OSBPL10, SPOCK1, MYCBP, PENK, LSM5, WASL, LMO3, SYBU, ABAT, MICAL2, KLF10, MT1H, OLFML3, ZG16, CTNNA2, EGR1,
PPBP, BAG2, CAPN2, CALCA, RHBDF1, ACAA2, TMEM131, BBIP1, UCHL1, HSPA13, SCG5, CHI3L1, ZNF415, SNAP29, ITPR3, MEF2C, SSX1, UFD1, CDC45, GOLM1, HOMER1, FUT8, ADGRL3, SSB, MAFF,
SLC3A2, BTF3P11, TMEM185B, P3H2, NBL1, OASL, PLAAT4, SCN3A, MRPL40, PTPRD, GADD45A, AKAP12, CD46, CHRNA1, CXCL8, UNC50, WARS1, AGO2, ZBTB10, PCCB, JUNB, CD38, AGRN, MLLT3, KDM5C,
SERPINH1, PLPPR4, IL24, SAT1, SLN, STARD7, BCAT2, OPCML, CDC14B, ENDOD1, STAG2, TGOLN2, FASTKD1, TFAM, OAZ3, NR4A2, FKBP11, FZD6, IFI30, MS4A12, TAC1, ARG2, CLSTN2, CCNA2, GPA33
